Organism: Mus musculus
Source: Enrichr library TF-LOF Expression from GEO
Set type: genes differentially expressed after knockdown, knockout, mutation or overexpression of the named gene
Resource: http://www.ncbi.nlm.nih.gov/geo/

Up-regulated or higher (352):
0710001A04Rik, 1427806_AT, 1443312_AT, 1449715_AT, 1456474_AT, 2700057C20Rik, 2810001A02Rik, 2900057C01Rik, 4632404M16Rik, 4833420D23Rik, 4921517D16Rik, 4921518B13Rik, 4921520E09Rik, 4930480K23Rik, 4933401H06Rik, 4933407A17Rik, 4933433N18Rik, 5730552O08Rik, 5830436I19RIK, 6330403N20Rik, 8430432A02Rik, 9330159N22Rik, 9430014F16Rik, 9530053H05Rik, AA522017,
AA536748, Abca1, Acer3, Acp5, Actl9, Adamts6, Adap2, AI429326, AI844685, AI852238, AI875430, Airn, AK005221, Alkbh3, Alx3, Aoah, Apcdd1, Arhgap23, Arhgap24, Arhgap29, Arih1, Arih2, Asah1, Asic4, Asph,
Atf6, Atp2a2, Atp7b, Atp8b4, AU043006, AV227264, AV237827, AV268519, AW123423, AW552893, BB042052, BB091802, BB109051, BB157573, BB201888, BB204036, BB211417, BB250300, BB262837, BB276433, BB344970, BB393368, BB432433, BB462614, BB470362,
BB471595, BB698249, BB748064, BC018473, BC018507, BE285361, BE945821, BE956919, BF462860, BG067721, BG067957, BG070016, BG071974, BG075356, BG076353, BG147188, BI466877, Bicd2, BM120453, BM202761, BM214132, BM218851, Boll, Brcc3, Bst2,
C1galt1c1, C230014O12Rik, C2cd3, Cadm3, Capza3, Carlr, Casp7, Ccar1, Ccdc91, Ccl9, Ccnd3, Cd300a, Cd300ld, Cd70, Cdyl2, Cenatac, Chil4, Chsy3, Cib2, Clca2, Clic4, Colgalt2, Cript, Csf2rb, Cxcr6,
Cyfip1, D15Ertd55e, D8Ertd503e, Dab2, Dclk1, Dgat2, Dnaja4, Dnajc5, Dpf1, Dtd2, Dyrk1a, Eef1akmt1, Eif4a1, Eif4e, Elmo1, Entr1, Epha4, Ero1b, Etf1, Etfdh, Fcgr2b, Fgf7, Flnc, Fmn1, Foxj3,
Fubp1, Fzd1, Gbp6, Ggta1, Gm10052, Gm10710, Gm13205, GM17776, Gm1971, Gm3579, Gm5082, Gm8096, Gna13, Gnai1, Gpc3, Gpc6, Gpr183, Grb10, Gria4, Grid2, Grin2b, Grm2, H2-D1, H2-K1, H2-Q6,
H2-Q7, H2az2, Hamp2, Hdlbp, Hhex, Hsd11b1, Hsd17b12, Htr1a, Igbp1, Iigp1, Il13ra1, Il17a, Il1rap, Ints8, Ip6k1, Irak3, Itga4, Itga5, Itgam, Itgav, Izumo4, Jade1, Kcna5, Kcnip1, Kcnk1,
Kdm2a, Klrb1b, Dld, Leprot, Lifr, Limk1, Lpcat2, Lrrc63, Lrrtm2, Lrrtm4, Ltb4r1, Map3k20, Map4k3, Mapk14, Marco, Mat2b, Mbd5, Mcl1, Mctp1, Med26, Med6, Hgf, Mia2, Mmp19, Mon2,
Mpl, Mrpl32, Mrpl33, Mrps9, Msr1, Mthfd2l, Mthfsl, Mug1, Mustn1, Mxd1, Myh8, N4bp2l1, Necab1, Nfatc1, Nfxl1, Ninj1, Nlrc5, Nol11, Nolc1, Nup50, Nup58, Ocln, Opn1sw, Optn, Otud5,
P4ha1, Pafah1b2, Parp1, Pcdh10, Pde6h, Pdlim3, Peds1, Pex3, Pfkp, Phactr1, Phf11d, Pira2, Plet1, Ppm1a, Prkcd, Prkd3, Prrc1, Ptafr, Ptchd1, Ptger3, Ptk2b, Ptprb, Ptprz1, Pvr, Rab5b,
Ralgps1, Rap1gds1, Rapgef1, Rbm25, Rbm46os, Reps2, Rere, Rgs4, Rictor, Rnf19b, Rnf20, Rps3, Rps6kb1, Rtn3, S100a8, Samd8, Sap18b, Scaf11, Scart1, Scyl2, Serpina1c, Sgk1, Sgpl1, Sipa1l1, Slc22a16,
Slc25a25, Slc30a2, Slc35a3, Slc35b3, Slc38a10, Slc39a14, Slc60a1, Smad2, Smarcc1, Soat1, Sp100, Srek1, Stam, Stox2, Stra6l, Taf4, Tap1, Tasl, Tatdn1, Tcp11l2, Terb1, Tgtp2, Thap4, Timp2, Tle4,
Tlr12, Tmem200c, Tnpo1, Top2b, Topors, Trem1, Trgv4, Ttc1, Tubb2a-ps2, Ube2g2, Ube2i, Ube2q1, Uchl5, Uck2, Unc50, Usp15, Vamp5, Vav3, Vwa5b2, Wdr33, Wdr77, Zc3h12c, Zdhhc24, Zfat, Zfp106,
Zfp689, Zfyve27

Down-regulated or lower (376):
0610030E20Rik 1459933_AT 1520401O13Rik 1700026J12Rik 1810019N24Rik 2300010F08Rik 2610028H24Rik 2610306M01Rik 4930568G15Rik 4932430A15Rik 4933424M12Rik 4933431K23Rik 6030442H21Rik 6330562C20Rik 6330565B04Rik A530088E08Rik A730054J21Rik AA189214 Abca3 Abcg5 Ablim1 Acsl1 Actl7a Adam28 Adora2b
Adprm Afg3l1 Agbl3 Agpat3 AI256396 Aif1l AK013187 AK018038 Akap14 Akt2 Aldh1a1 Anapc5 Ang3 Angptl6 Apoa2 Apod Arhgap32 Arhgef28 Arrdc1 Asb3 Asxl1 Atf7ip Atoh7 Atp2b2 Atxn7l3b
AU015558 AV024133 AV247381 AW124687 Bace2 Bag1 BB070264 BB078680 BB174628 BB211471 BB211615 BB314321 BB357126 BB496295 BB699099 BB726763 Bbc3 Bbof1 Bbs1 BC048546 Bckdk Bcl2l1 Bcl6 Bcr BE852040
BE956773 BE979655 BE992060 BF454116 BG069970 BG070590 BG071648 BG071979 BM195608 BM244399 Bmper Btg2 Btnl9 C1qtnf1 C1rb C530044C16Rik Carm1 Casp9 Cbln1 Ccdc180 Ccdc30 Ccdc40 Ccdc74a Ccnd1 Cdhr4
Cdk16 Cdkn1c Ces5a Cfap126 Cfap157 Cfap161 Cfap206 Cfap298 Cfap96 Chit1 Chrna5 Cimip2c Ckap4 Clhc1 Clip4 Cox11 Cp Crisp2 Crybg2 Ctc1 Gip Ctdsp1 Cts7 Ctxn1 Cux1 Cxxc4
Cyp2c23 Cyp2s1 D19Ertd200e D2hgdh D4Ertd103e Dcst2 Defb45 Dlg5 Dmwd Dnai1 Dnajb4 Dnali1 Dpy19l3 Dscaml1 Dsg1b Dtna Dynlrb2 Eef2 Efhc1 Efnb1 Efr3b Egfl8 Egln1 Egr1 Elp2
Enah Enpp2 Eprs1 Fam110b Fam161a Fam227b Fat3 Fbll1 Fbxw11 Fech Fhip2a Fhip2b Fhl2 Fiz1 Fosl2 Frat2 Frmd4b Ftmt Gabrp Gas1 Gdi1 Gipc2 Glt8d1 Gm16409 Gm9802
Gna14 Gnb1 Gpam Gpld1 Gpm6a Gpx2 Grin1 Gsta3 Gucd1 Gucy1a1 H2-T18 Hagh Hdgf Hhip Hnf1b Hnf4a Hoxa11 Hs3st6 Hydin Idh3a Ier2 Iffo2 Ifnlr1 Ift52 Igfbp4
Igfbp5 Ing1 Ino80b Irf1 Irf2bpl Itgb3 Itpka Jun Kat7 Kctd7 Kif9 Klb Klhl41 Klra20 Lasp1 Lclat1 Lcmt2 Letmd1 Lgi2 Lrrn4 Lrig3 Lrrc26 Lrrc39 Lrrc73 Mansc1
Map2k7 Mcm2 Mdh1b Meis2 Mkrn1 Mlec Mmut Mogs Morn2 Morn4 Pfn2 Mrm2 Mtdh Mtf1 NAT6 Natd1 Ncoa1 Ncs1 Ndn Ndufv3 Nek5 Neurl1a Nfkbia Nhlrc1 Nkx1-2
Nme5 Nphp1 Nsa2 Ntf3 Nudt9 Obox2 Odad2 Odad3 Opn4 Optc Orai1 Osbpl7 Ovol1 Pcdh15 Pheta1 Pir Platr22 Plekha7 Plekhg5 Plp1 Pofut4 Polr2i Ppp1r16a Ppp1r3c Prickle1
Prkcz Prodh Prom1 Prss37 Prss8 Psmb1 Pum1 Qsox2 Rab6b Rab8a Rasal2 Rassf10 Rbl1 Rbm19 Rflna Rora Rptn Rpusd3 Rxra Sack1h Samd10 Sap30l Sart1 Sbspon Sema4c
Sesn1 Sp5 Shisal1 Six6 Skic3 Slc27a2 Slc38a3 Slc75a1 Slco1a5 Smim12 Smim22 Smim38 Snip1 Sntg1 Socs2 Sox2 Spaar Sphk2 Spsb2 Srr Ssbp4 St8sia3 Stk38 Stmnd1 Ston1
Susd2 Syde1 Syngr1 Syt11 Syt5 Tacr3 Tagln3 Tcta Tead3 Tecpr1 Tenm3 Tent5b Tex13a Them5 Thra Tlcd3a Tln2 Tm6sf2 Tmem125 Tomm40l Trp53bp1 Tspoap1 Tsx Ttc28 Ttc9
Ttl Txn1 Ubc Unk Upk1b Upk3b Usp27x Vpreb1a Wif1 Ypel2 Zfp212 Zfp296 Zfp354b Zfp389 Zfp467 Zfp474 Zfp553 Zfp574 Zfp579 Zfp628 Zfp638 Zfp696 Zfp768 Zfp784 Zmym3

Set: stat3 18070348 alveolar type 2 epithelial lof mouse gpl1261 gds3106
Study: GDS3106
